# Perturb_9957_KD_SNRNP200_SRP013565

Organism: Homo sapiens
Source: Harmonizome dataset PerturbAtlas Signatures of Differentially Expressed Genes for Gene Perturbations
Set type: gene perturbation
Association: gene-gene perturbation associations by differential expression of gene A following perturbation of gene B
Measurement: gene expression by RNA-seq

KD perturbation targeting SNRNP200 in K562 cell line (Study accession: SRP013565) (PerturbAtlas)

Increased expression (70):
MATCAP2, CTR9, SMARCB1, RGMA, CTSB, CHRNE, SERINC4, LENG9, PBLD, ACTL6A, SLC37A1, KCNAB1, WRAP53, ROM1, CNOT2, SPC24, UQCC6, ANGPTL3, SERP1, INPP5D, CRLF1, RNF103-CHMP3, NOP16, TUT4, SHISAL1,
RUVBL1, TDRKH, LENG1, HDAC9, CLN5, TECR, HSBP1L1, SAR1B, SFI1, SLC9A5, PSTK, ZBTB48, OR52D1, SRRD, CCDC152, SIRAL1, FICD, UBXN11, ARHGAP9, MARS1, PNCK, TSSK3, SRPRB, IRAK1BP1, TMEM165,
PMPCB, CEP57, LRRC75A, RHOBTB2, MCTS1, ACADVL, RACK1, ESCO2, MPDU1, PRCC, OSMR, CNTRL, CDC42SE1, CERT1, PODNL1, C19orf44, IFT80, ZRANB3, SRP14, DNAH3

Decreased expression (83):
MVK, BCAN, C1orf167, ZACN, SNRNP70, SNAP47, YPEL1, NR1H3, PEX14, WDR33, TYMS, NAP1L1, ZNF446, EIF2AK2, ZFHX3, HEXIM1, WDR73, CHAF1A, EID1, HMGN2, LHX4, ARL8B, VPS9D1, HNRNPAB, SIGLEC10,
NQO2, GJD3, GARIN5A, SPRN, GATA2, LIG1, CFAP157, MAP1B, SLC5A6, WTAP, SPTAN1, METAP2, ASH2L, BRD9, PLXNC1, HNRNPM, STPG3, PIEZO1, PMM2, RCSD1, PPM1G, CLVS1, OBSCN, RORA, PABPN1,
VAPA, FLOT2, OGFR, SLC20A2, PSMD7, CEMP1, LRRC39, RSPH9, NOP53, EPB41, CRPPA, DCAF13, PMCH, NUCB1, SELENOP, APC2, SPSB3, CACTIN, FAR2, RAPSN, CTTN, BRICD5, MATN1, SRPK3, EEF1D,
TMEM263, NUDC, C1orf226, SRSF2, ATP5MF-PTCD1, MRPS27, SLC6A2, TMCO1
